# OB-41-EW79_10uM

Organism: Homo sapiens
Source: Harmonizome dataset NIBR DRUG-seq U2OS MoA Box Gene Expression Profiles
Set type: drug perturbation
Association: gene-drug perturbation associations by differential expression of gene following drug perturbation
Measurement: gene expression by RNA-seq

Dose=10uM, Liranaftate, Fungal Squalene Monooxygenase Inhibitors targeting SQLE (Novartis, 3936)

Decreased expression (1):
- XAGE5 (X antigen family member 5)

Link: https://pubchem.ncbi.nlm.nih.gov/compound/3936
